Organism: Mus musculus
Source: Enrichr library RNA-Seq Disease Gene and Drug Signatures from GEO
Set type: genes differentially expressed between conditions of a GEO RNA-seq study
Resource: http://www.ncbi.nlm.nih.gov/geo/

Up-regulated or higher (576):
Resf1, Creb5, 9930111J21Rik2, Abi1, Abr, Abracl, Acod1, Acsl1, Actb, Actg1, Actr2, Adap2, Adar, Adgrl2, Aff1, Ahnak, AI607873, Akap13, Akna, Ampd3, Ankrd17, Anxa1, Anxa2, Anxa7, Apobec3,
Apobr, Arel1, Arf4, Arhgap17, Arhgap31, Arhgdia, Arhgef3, Arid1a, Arid5a, Arid5b, Arl5c, Asap1, Ass1, Atf3, Atp11a, Atp2b1, B2m, B3gnt2, B4galt5, Bach1, Batf2, Bcl2l11, Bcl3, Bcl6, Birc3,
Brd2, Bri3, C1qa, C3, C5ar1, Calcrl, Calhm6, Calm1, Ca13, Card19, Cav1, Ccdc50, Ccdc86, Ccl12, Ccl2, Ccl22, Ccl3, Ccl4, Ccl5, Ccl7, Ccl9, Ccrl2, Cd14, Cd274, Cd40,
Cd44, Cd47, Cd69, Cd74, Cd83, Cdc42ep2, Cdk6, Cdkn1a, Cebpd, Cemip2, Cep350, Cers6, Cfl1, Cflar, Ch25h, Chmp4b, Cish, Cited2, Clec4e, Clic4, Cln3, Cmpk2, Coro2a, Cpd, Cpeb4,
Crlf3, Crtc2, Csf1, Csf3r, Csrnp1, Ctsc, Cxcl1, Cxcl11, Cxcl16, Cxcl2, Cxcl3, Cxcl9, Cybb, Daxx, Dck, Dcp2, Ddx5, Dlgap4, Dnaja2, Dock10, Dr1, Dram1, Dse, Dtx3l, Dusp1,
Dusp2, Dync1h1, Ebi3, Edn1, Eeig2, Ehd1, Eif1, Eif2ak2, Eif4g2, Ell2, Ep400, Etnk1, Etv3, Etv6, Ezr, Fam177a, Fam20c, Fam53c, Fbrs, Fbxw11, Fcgr1, Fcgr2b, Fcgr4, Fchsd2, Fgl2,
Flnb, Fnbp1l, Fndc3a, Foxp1, Foxp4, Frmd4a, Frmd4b, Furin, Fyb1, Gadd45b, Gas7, Gbp2, Gbp3, Gbp4, Gbp5, Gbp6, Gbp7, Gbp9, Glipr1, Atp6-ps, Gm12250, Gm12715, Gm28437, Gm28661, Gvin2,
Ifi206, Gm5431, Gvin4, Gna13, Gpd2, Gpr84, Gramd1a, Gramd1b, Grina, Gvin1, H2-D1, H2-K1, H2-Q7, H2-T22, H3f3b, Hck, Helz2, Hif1a, Hipk1, Hipk2, Hivep1, Hivep2, Hivep3, Icam1, Ier3,
Ifi203, Ifi204, Ifi205, Ifi47, Ifih1, Ifit1, Ifit1bl1, Ifit2, Ifit3, Ifit3b, Ifitm2, Ifitm3, Igsf6, Igtp, Ikbke, Ikzf1, Il10, Il10ra, Il12b, Il15, Il15ra, Il1a, Il1b, Il1rn, Il27,
Il2rg, Il4ra, Inpp5b, Iqgap1, Iqsec2, Irak2, Irf1, Irf5, Irf7, Irf8, Irgm1, Irgm2, Isg15, Itga4, Itga5, Itgav, Jak2, Jarid2, Jdp2, Jpt1, Junb, Jund, Kctd12, Klf3, Klf6,
Kpna3, Lacc1, Larp1, Lars2, Lcp1, Lcp2, Ldlr, Lgals3, Lgals3bp, Lgals9, Lilrb4b, Lilrb4a, Lipg, Lrp10, Lrrc25, Lrrc8c, Ly6e, Ly9, Lyn, Malt1, Map2k4, Map3k8, Mapk1ip1l, Mapk6, Mapkapk2,
Marcks, Marcksl1, Marf1, Mark2, Max, Mbnl2, Med13l, Mgat1, Mid1, Mitf, Mki67, Mlxip, Mmp13, Mmp14, Ifi211, Mndal, Mov10, Mpp1, Msn, mt-Atp6, mt-Co1, mt-Nd1, mt-Nd4, mt-Nd5, Mt1,
Mt2, Mthfr, Mtmr14, Mtpn, Mx1, Mx2, Mxd1, Myadm, Myd88, Myo1g, N4bp1, Nampt, Ncf1, Nfkb1, Nfkb2, Nfkbia, Nfkbib, Nfkbie, Nfkbiz, Nfxl1, Niban1, Ninj1, Nlrp3, Noct, Nos2,
Notch1, Notch2, Nr3c1, Nrp2, Nsd3, Nt5c3, Nupr1, Nxf1, Oas1a, Oas1g, Oas2, Oas3, Oasl1, Oasl2, Ogfr, Pabpc1, Parp12, Parp14, Parp8, Parp9, Pcbp2, Pcdh7, Pde4b, Peli1, Pfkfb3,
Phf11d, Picalm, Pik3ap1, Pik3r5, Pikfyve, Pim1, Pirb, Plagl2, Plaur, Plek, Plekhf2, Plekhg2, Plod3, Plscr1, Pml, Pnp, Pnrc1, Pou2f2, Ppp1r15a, Ppp1r15b, Ppp2r5a, Ppp4r2, Ppp6r1, Prdx5, Prkx,
Prr13, Prrc2c, Psmd8, Psme1, Psme2, Ptbp3, Ptgs2, Ptms, Ptpn23, Ptprc, Ptprj, Ifi213, Ifi209, Rab11fip1, Rab8b, Rac2, Ralgapa2, Ralgds, Ranbp2, Rap1b, Rapgef2, Rasa4, Rassf4, Raver1, Rbms1,
Rc3h1, Rcsd1, Rel, Rela, Rgl1, Rhbdf2, Rhog, Rigi, Rin2, Rin3, Ripk2, Rnaset2b, Rnd1, Rnd3, Rnf114, Rnf19b, Rnf213, Rnf31, RP24-560O24, Rpl13, Rpl28-ps1, Rsad2, Rtp4, Saa3, Samd4b,
Samd9l, Samhd1, Sav1, Sbno2, Sdc4, Sec24b, Sema4d, Serp1, Serpina3g, Serpine1, Sertad2, Setd1b, Setdb2, Sgk1, Sh3bgrl, Sh3bgrl2, Sh3glb1, Shisa5, Skil, Slamf7, Slc11a2, Slc15a3, Slc16a10, Slc23a2, Slc25a22,
Slc25a37, Slc28a2, Slc2a6, Slc39a14, Slc44a1, Slc4a7, Slc7a2, Slco3a1, Slfn2, Slfn5, Slfn8, Slfn9, Snx10, Socs1, Socs3, Sod2, Sos1, Sp100, Sp110, Sp140, Spen, Spi1, Spp1, Sppl2a, Spred1,
Sqstm1, Src, Srgn, Ssr3, St3gal1, Stard7, Stat1, Stat2, Stat3, Stat5a, Stau1, Stip1, Stk40, Stom, Stx11, Susd6, Swap70, Syk, Synj1, Tab2, Tagap, Tagln2, Tank, Tap1, Tapbp,
Tarm1, Tasor2, Tax1bp1, Tbc1d1, Tbc1d13, Tent4a, Tet2, Tgfb1, Tgm2, Tgtp2, Themis2, Tifa, Tiparp, Tle3, Tlk2, Tlr2, Tlr3, Tmbim6, Tmem131, Tmem171, Tmem184b, Tmem229b, Tmsb10, Tnf, Tnfaip2,
Tnfaip3, Tnfrsf1a, Tnfrsf1b, Tnfsf10, Tnfsf9, Tnip1, Tnip3, Tor1aip1, Tor1aip2, Tor3a, Tox4, Tpm4, Tpr, Tpt1, Traf1, Trafd1, Trex1, Trim21, Trim25, Trim26, Trim30a, Tspo, Txn1, Uba7, Ube2d3,
Ube2f, Ube2l6, Ubr4, Usb1, Usp12, Usp18, Usp25, Vasp, Vcan, Vcpip1, Vim, Vma21, Wfdc17, Xaf1, Xylt2, Ythdf1, Ywhaz, Zbp1, Zc3h12a, Zc3hav1, Zcchc2, Zeb2, Zfp36, Zfp800, Znfx1,
Zyx

Down-regulated or lower (608):
Eif5 Vsir Chd9 Fmnl1 Mapk3 Atp6v0d1 Epb41l1 Gusb Rps3a1 Pfn1 Hip1 S1pr1 Basp1 Rpl7a Cbx5 Ppia Nfya Cap1 Itgam Peds1 Capns1 Ubc Ccl6 Zmynd8 Gcnt1
Grn Tle5 Anxa2 Scarb1 Snrpa Rab11fip5 Reep5 Taldo1 Ptpra Olfm1 Runx1 Eif4b Adam8 Dock8 Slc48a1 Coro1c Ucp2 Evi2b Khsrp Ube2l3 Hnrnpl Fcer1g Ncor2 Itgb2 Ppp1r18
Lrp1 Zfp703 Rab7 Rasa3 Dnmt1 Gabarap Tulp4 mt-Nd4l Cotl1 Med15 Pip4k2a Zfp710 Ran Cd180 C3ar1 Hsp90b1 Lamp1 Rab1b Abi3 Polr2a Ncor1 Zfp36l2 Plp2 Lgmn Dot1l
Mknk2 Inpp5d Cerk Arpc3 Myo1f Eif4a1 Ly6e Slc6a8 Pgk1 Litaf Fnbp1 Atp6v0e BC037034 Rps17 Cherp Mfsd12 Rps28 Epb41 Mef2d Timp2 Laptm5 Rap2a Arf6 Rpl29 Alox5ap
Csf2rb2 Gnas Gnai2 Slco4a1 Ckb Dnase2a Tmem106a Setd1a Bhlhe41 Rab31 Tmsb10 Ldha Rps4x Nceh1 Itm2b Slc61a1 Rpl10a Rpl10a-ps1 Cln6 B4galt6 Sf3a1 Kmt2e Lhfpl2 Zmiz1 Ppp1cc Lat2
Siglec1 Prelid1 Ybx1 Cmtm7 Ppp2r5c Akr1a1 Calm3 Adam15 Lpl Cxcr4 Fblim1 Dhrs3 Soat1 Gm29216 Mif Zfand2a Plxnd1 Tuba1c Dab2 Ergic1 Maz Hmox1 Lasp1 Nfatc1 Cblb
Sh3bgrl3 Tubb4b Myo1e Tkt Camta2 Atad2 Rpsa Rrm2 Pkm Uhrf1 Fxyd5 Ttyh3 Atp1a1 Stab1 Atp6ap1 Nap1l1 Zfp36l1 Rack1 Ctdsp2 Mlec Actn4 Nisch Rab7b Cmip Sf3a2
Ddi2 Msmo1 Specc1 Pltp Blnk Pgd Mbp Tex261 Cnih1 Gm28661 mt-Co3 Sh2b3 Pld4 Map7d1 Eif4g1 Nfic Tgfb1 Gna12 Il7r Arid1b Ptp4a2 Tuba4a Plin2 Prkacb Eif4ebp2
Myl12b Acp2 Lipa Cers2 Xbp1 Elovl1 Ripor1 C1qc Gpx1 Cux1 Sec14l1 Crip1 Tpcn1 Gnpda1 Snx8 Nphs1 Fgd4 Epn1 Dazap2 Prpf8 Degs1 Hsp90ab1 Rpl13a Cd36 Gpi1
Cd72 Arpc4 Elk3 Lgals1 Foxm1 Numb Ap2s1 Tuba1b Mdc1 Plod1 Calm1 Hexa Tpi1 Tgfbi Folr2 Prkaca Slc38a2 Rfc2 Mast3 Scamp3 Abcd1 Cbl Ftl1-ps1 Arrb1 Slc36a1
Rab3il1 Ubb Ecm1 Rpn1 Rpl31 Tmsb4x Cltc Mob3a Scd2 Nfam1 Arhgef6 Pdxk Zdhhc9 Naca Pcdhgc3 Angptl2 Rps12 Rpl6 Wipf1 Pid1 Plcg2 Sash3 Cfp Por C1qb
Lgals3 Cst3 Ap1b1 Git1 Wnk1 Lman2 Mavs Atf4 Psap Sh3pxd2b Arhgdib Nt5dc2 Plekho2 Pdia3 Cd300ld3 Tfe3 Kpnb1 P4hb Ywhag Slc29a3 Atp6v1b2 Rps7 Arl8b Ctsl Ptbp1
Etv5 Mcm3 Gltp Naa60 Stx2 Gapdh Arpc2 Canx Rgs19 Nhsl3 Pip5k1c Ctdsp1 Cnot9 Hnrnpf Ubald1 Rhob Myo1c Zfp385a Cic Son Mat2a Rpl37rt Ppp1r9b Mnt Rpl10
Lyz2 Eef2 B4galt1 Slc11a1 Ap2m1 Gm10275 Plekhm1 Npy Tnfsf12 Wasf2 Efhd2 Rpl41 Npc1 Rpl3 Cmtm3 Atp6v0c Pcp4l1 Ubap2 Srrm2 Rpl23a-ps3 Rpl23a Cttnbp2nl Vim Cd300lb Ubap2l Dennd4c
Spred2 Txnip Rbpj Nfatc2 Pcna Cox4i1 Rps11 Grk2 Glmp Eno1 Mafb Niban2 Cx3cr1 Rnasek Raph1 Maf Tor4a Eef1a1 Plau Fnip2 Sirpa Gm5148 Hjurp Txn2 Cdk18
Ccnd1 Rpl32 Ywhah GM11518 Esd Gpr137b Mpeg1 Map1s P2ry6 Dgkz Emp1 Smarcc2 Ftl2-ps Arhgef7 Serf2 Ipo9 Eef1g Anpep E2f8 Fabp5 Man2b1 Tet3 Rnf44 mt-Nd5 Selenop
Mtmr10 Clic1 Sf3b4 Ap3d1 Mink1 Wdfy3 Cstb Rreb1 Kcnn4 Adgre5 Ubqln2 Mcm2 Atp13a2 Rap1gds1 Dusp3 Twf2 Fth1 Ptma Tpm3 Il10rb Rpl7 Ptafr Shisa5 Arl4c Atp6v0a1
Rpl38 Dusp7 Csf1r Hs1bp3 Heatr5a mt-Co1 Csf2rb Myo9b Gstm1 Mfsd11 Sipa1 Glud1 Rps24 Chst12 Lfng Arhgap1 Ctsd Glrx Rpl26 Frrs1 Rplp0 Fam89b Vac14 Slc3a2 Pip4k2b
Myh9 Calr Lpxn Emp3 Dhcr24 Mcm4 Gpsm3 Cdc42 Rps10 Bltp2 Ctss Csk Apbb1ip Ftl1-ps2 Slc25a11 Slc35c1 Bin2 Tpt1-ps3 Plxna1 Tln1 Rrm1 Tubb5 Cfl1 Cdc42se1 Wdr81
Cat Mtrnr2l7 Pitpna Wbp2 Rpl19 Glg1 Ptpn7 Rps26 mt-Cytb Nsd2 Gdi2 Crat Cdc25b Pld3 Nrros Tsc22d4 Paqr7 Mcl1 Nav1 Snx3 Nfe2l2 Clta Hspa5 Gm12715 Sigmar1
Mef2a Apobec1 Actg1 Ago2 Slc43a2 Aprt Ldb1 Ncoa4 Pea15a Hspa8 Anp32b BC005537 Arrb2 Flna Mtss1 Hcfc1 Nrp1 Lamtor1 Ldlrap1 Rps5 R3hdm1 Atox1 Ahnak Plec Peak1
Serinc3 Steap3 Prrc2a Slc35b4 Slc27a1 Rpl28 mt-Nd4 Aldoa Cd68 Igfbp4 Snx5 Pgam1 Irf2bp2 Pabpc1 Plxnb2 Itga6 Tpp1 Mbnl1 Rps6 Rps8 Gpnmb Atp6v1a Plekho1 Iqsec1 Cyth4
Creg1 Tlr13 Slc6a6 Trim8 Uba52 Pik3cg Trem2 Tmem86a Hmga1 Cd93 Slc35f6 Prdx1 Tyrobp 5031439G07Rik Cdt1 Ctsb Pira2 Gtf2i Slc7a8 Stat6 Dag1 2310022A10Rik Nadk Eif3a Ncoa3
Myc Sh3bp1 Arhgap45 Tspan14 Arpc1b Fasn Tpd52 Arhgdia Nbeal2 Osbpl8 Slc38a12 Capg Mcm6 Slc37a2 Cln8 Rac1 Rnh1 Ski Ccnd3 Rps6ka1 Bcl2l1 Mrtfa Kcnab2 Fads1 Sdc3
Pmp22 Ctsa Cd84 G6pdx Dusp6 Sgpl1

Gene set: LPS BMDM 10 ng-ml 3 hrs GSE78209
Study: GSE78209
